PCSK6
Homo sapiens, Harmonizome dataset LINCS L1000 CMAP CRISPR Knockout Consensus Signatures

proprotein convertase subtilisin/kexin type 6. This gene encodes a member of the subtilisin-like proprotein convertase family, which includes proteases that process protein and peptide precursors trafficking through regulated or constitutive branches of the secretory pathway. The encoded protein undergoes an initial autocatalytic processing event in the ER to generate a heterodimer which exits the ER and sorts to the trans-Golgi network where a second autocatalytic event takes place and the catalytic activity is acquired. The encoded protease is constitutively secreted into the extracellular matrix and expressed in many tissues, including neuroendocrine, liver, gut, and brain. This gene encodes one of the seven basic amino acid-specific members which cleave their substrates at single or paired basic residues. Some of its substrates include transforming growth factor beta related proteins, proalbumin, and von Willebrand factor. This gene is thought to play a role in tumor progression and left-right patterning. Alternatively spliced transcript variants encoding different isoforms have been identified. [provided by RefSeq, Feb 2014] (NCBI Entrez Gene Database, 5046)

Link: https://ncbi.nlm.nih.gov/gene/5046
Set type: gene perturbation
Association: gene-gene associations by differential expression of gene A following perturbation of gene B
Measurement: gene expression by L1000 assay

Increased expression (249):
RPS4Y1, EIF1AY, ENO2, NFKBIE, CHP1, KDM5D, IKZF1, LGR5, COQ8A, BAG2, LTF, PHYH, TSPYL5, TSPAN8, CRIP1, AMDHD2, ACSL1, ASPN, YBX3, CD81, ADAMTS5, CXCL3, TMEM176B, NUSAP1, PCOLCE2,
KRAS, COMP, ELP5, DSP, PLN, DNM1L, TFF3, APOD, WFDC2, DDX3Y, RAMP1, ARHGAP26, MRPS28, COCH, KLF2, MUC5B, LSR, SFRP4, CHN2, CDC20, TMEM176A, CYP1B1, ENPP2, ERGIC2, SERPINF1,
MMP12, EREG, PDLIM4, PGAM1, FKBP11, INHBA, PNKP, NDUFA9, NPC2, FAM117A, ALDH1A2, IGFBP5, ME3, TMPRSS4, SNAP25, ASRGL1, PRUNE2, MAPKAPK5, UBE2L6, TLCD3A, ATP6V1D, AEBP1, RBPJ, FMOD, CCL19,
NDUFA3, HP, ERAP2, CCNB1IP1, AMACR, SATB2, PDE4DIP, ISLR, PER2, GADD45B, KLK11, CYCS, SORBS1, RPIA, ANK2, CRLF1, ZNF22, ALDH3A2, CST1, NFE2L3, SORBS2, KCNN2, MFAP5, NUDT11, DDIT3,
MED21, CAPN6, ENC1, SINHCAF, SLC5A6, TLR4, GCH1, ARL6IP5, ASS1, TPI1, DES, MYT1L, H2AX, CNR1, STK26, RRAGD, RPL36AL, REG1A, PCP4, PPM1H, XAF1, CAMK2B, HTR2B, FLOT1, MMP11,
CHCHD7, GAL, ALDH3A1, MGP, GADD45G, SASH3, USP18, COX7A1, NDUFS8, NPY, GSPT2, LY6D, TNFAIP8, CD1E, NAP1L3, AOC1, AKAP8, BMERB1, SLC38A6, FBXW7, PSMB9, PLAAT3, HNMT, GARS1, CTSK,
CCN3, RASGRP1, CD8A, ADAP1, RFC2, LAMC2, MMP7, TYMS, CPPED1, TFEB, PPA2, AP5M1, LOXL1, TMEM38B, DHRS7, GYG1, CDK2AP1, ECI2, HEBP2, NPTN, SPAG4, PTGER3, HSPA1A, PDLIM3, ME1,
SERPING1, AHNAK2, TNFAIP3, NUPR1, MS4A6A, MFHAS1, SRSF5, ATP8B4, FGF9, ATP6V1B2, CALB1, PNMA2, LGALS9, H2AZ1, C1R, VEGFA, CCDC59, IL7, F12, SMAD7, CEACAM5, RARRES1, CXCL5, DDX39A, ITGAL,
SPINK1, C1S, EYA2, PLAAT4, HSD11B1, EFHD2, TAOK3, PLCL2, CDK8, GSTT1, TMX4, MPHOSPH6, CHST2, MGAT2, TRIM22, INTS15, NUDT6, LIPF, PGC, FMO3, SAV1, RCHY1, DBF4, SCN3A, HIGD2A,
CD2, TRAPPC3, UNG, MPC2, DDX11, FGL2, HLA-DPA1, FAR2, CCL20, ITGB1BP1, ADA, SORD, FAIM2, PLOD2, TNFSF13, NKX3-1, TAPBPL, CSTB, SIAH2, CALCA, PRR7, FXYD2, SPON2, CTSZ

Decreased expression (249):
XIC, PEG10, ARNT2, TM4SF1, CPE, SGK1, GJA1, ADGRG6, ID1, TFPI2, XPNPEP1, ADI1, SIK1, AQP1, MAGEA3, CLC, KYNU, ROBO1, BAMBI, TBC1D9, ALCAM, ANOS1, EXT1, THBD, CPB1,
ANXA3, FABP4, P3H2, CEACAM6, NAV2, H2AC6, VWF, ZNF395, STK10, FZD6, EIF5A, SGCE, MT1E, DEFA4, KAZN, GRB7, CASP10, CXADR, CYP4B1, HOXD1, NTRK2, DOCK9, SOWAHC, ARMCX2, MT1F,
SRGN, VNN1, HEY1, MYOF, TACSTD2, FCN3, AMIGO2, GSTM3, RB1, SCARB2, NFE2L2, IGFBP4, MYO1B, COL4A5, CREB3L2, NDNF, C1orf115, ABLIM1, TFPI, FN1, TXNDC9, MFAP2, RPS6KA2, MGLL, AQP3,
SIRT3, PON2, BGN, SHC1, CAV1, PBX1, VTCN1, GPC3, LYPD1, CCN2, C1QA, TSPAN13, IGSF3, CA2, PLK1, ATP9A, LPAR6, PRG2, KIF2C, ZBTB20, LEPROTL1, ADM, EPB41L4B, DLK1, DYNLT1,
WWC1, KRT18, FST, TFAP2C, CD40, CRELD2, ANPEP, PPBP, SEMA5A, JCHAIN, RASSF2, TMEM204, LOXL2, FGFR2, ATP7A, PPP1R3C, CSRP2, NELL1, CAV2, PTPN13, WIPI1, NOTCH2NLA, ACAT2, VIPR1, CAMK2N1,
SYNPO, VAMP8, ATP8B1, EMP2, SEPTIN10, SEC14L1, GABRE, SMARCA1, CPS1, DNAJC12, ITPRID2, SRPX, MN1, TFRC, TGFB1, PON3, DOCK1, PCSK6, CANX, PDGFC, WLS, DHCR24, NXN, TPBG, C1QB,
AFP, PRKCI, NTS, VSIG4, SV2A, ADGRF5, COL4A6, PLK2, SLC6A8, GLT8D2, INHBB, AKR1C1, SEMA3C, RASL11B, NFATC3, MT1HL1, NGRN, TKTL1, CLEC2B, ADD3, SLC16A2, DLX2, SNX7, BDNF, FBN2,
AHSP, NR4A1, FKBP4, GSTA1, APOB, CA4, BTG3, PLEKHM1, RAMP3, GNG11, DHDDS, EIF5, ZNF512B, HPGD, HBEGF, KDM6A, ACD, ITM2C, SPARC, TP63, HHEX, FCGBP, ITGAE, NOTCH2, PDE8A,
CD93, SLPI, PTP4A1, MACF1, TFDP1, MGAM, CHST15, AKR1C3, CITED2, FGFR3, ADARB1, RDX, PLLP, CSGALNACT1, BCAS1, SLC30A1, MEF2C, PSAT1, APOH, TGFB2, CELSR2, SLC23A2, RETN, TGFBI, CD55,
ACVR1, CDH13, NKTR, HCRT, YAP1, ACKR3, MYL9, KANK1, TRPS1, COX7B, TTC3, FBXW12, EZR, ZNF721, GLS, SCGB1A1, HK2, EHD3, FRZB, ZNF160, CADM1, SLC39A6, AURKB, UTP14A
